GSE135350 3 V 5 DEXAMETHASONE HUMAN
Homo sapiens, Enrichr library RummaGEO DrugPerturbations 2025

Study: GSE135350
Set type: genes differentially expressed after treatment with a drug or compound
Resource: https://rummageo.com/

Up-regulated or higher (995):
MAPDA, SIKE1, COQ6, PPP1R7, PFN2, ITPR2, SNX17, FGR, RPF1, CD68, CXXC4, ELOB, PCF11, CCR9, CD55, RBM39, KLF13, UBXN1, HIVEP3, CETN3, YOD1, TCEAL9, SLTM, SSBP3, RBMS1,
DNAJC2, MTMR10, TNRC6B, MAPRE1, LASP1, DEPDC1, SRSF11, NR3C1, PLS1, DENND1B, ZBTB26, AREL1, KIF3A, MTURN, CA8, SNRNP48, CREG1, GKAP1, DDX46, AHRR, PRPF6, KLHL15, KIF7, RYK, USP49,
NDUFB2, AURKA, LRRC47, PIK3R1, RNF6, PPP1R12A, PRPF40A, OCIAD1, TMEM87A, SMPD3, AHI1, LACTB, UPF1, ASAH2B, ZNRF1, UVSSA, ZNF14, NSA2, GSK3B, OR10Z1, CDK11B, DTX1, EPB41L4B, CEP104, ETF1,
GRSF1, KMT2E, PPIL4, BRD7, SOX5, GGNBP2, CCDC28A, MAP3K2, MINDY2, SON, HEY1, DUSP2, CD1E, OBI1, PLAG1, MND1, ATXN7L1, TRMT6, INPP5D, ZNF24, MKRN3, TNRC6C, GPATCH1, BTG2, PHF3,
SNRNP27, FYB1, GATA3, EPHB1, BDP1, GOLGA1, PRKAR2B, ZFAND2A, PMEPA1, DDX3X, RAB28, PHKA2, CD1C, CFAP20, ZNF512B, PCDHB14, TASP1, ZC3H6, CCDC34, UBLCP1, MEA1, TRIM9, ANKRD11, LPXN, BAIAP2,
GCH1, SMIM15, COQ7, WDR33, PIP4K2C, TSKS, ULBP1, PLCL1, GLRX3, IL2RG, ZKSCAN2, POLR1F, APBA2, GCC2, NDUFA12, COPS8, ATF4, HMGA2, HOXD13, ISL2, UBC, MAN1A2, RMND5A, ESYT2, HYPK,
CCNH, AP3D1, NOTCH1, RNF145, RORA, TTC1, SFMBT1, HENMT1, STAMBP, DDX39A, OCIAD2, CNN3, IGF1R, ZC3H13, APMAP, VAPB, UBR1, PURB, STIM1, NSRP1, KATNA1, ATP5PD, PNPLA8, KIAA0408, FAM161B,
CYSTM1, DNAJB6, PRMT7, SKA2, MFAP1, VANGL1, BEX3, COX6A1, NDFIP2, SERTAD2, HOXB4, NXF3, ID1, TNIK, KMT5B, RARS1, ANKRD18A, TIRAP, GMNN, EMC4, LHX9, TFPT, IQCJ-SCHIP1, CPA4, SRF,
MRFAP1, LRRC63, CLMN, SUPT4H1, MRPS31, PNISR, CXCR4, TFRC, ATL3, PCYT1A, QTGAL, NEIL3, CCNB2, NOTCH3, THOC2, RBM27, PDGFRB, NAPG, FKBP5, DND1, ATP6V0E1, SLK, TRIM23, TSPAN7, RSF1,
TMEM79, NRARP, ZCCHC9, VCAN, PLEKHG1, PPM1B, ZRANB1, HES5, CCDC186, ANTXR1, PLPP6, FYCO1, AFF4, ATPAF1, CFAP20DC, B3GAT1, KMT2C, C1orf21, SLC29A1, TLE3, HOXB7, GID4, TNFAIP8L2-SCNM1, FTH1, CORIN,
DNTTIP2, SRP54, STRA6, CTDSPL2, CERT1, RNF44, NDUFB8, COIL, ANKRD12, ZNF304, CHD6, ADAMTS17, ZMAT2, EPHB6, UBE2E3, CDC25B, CENPQ, CHI3L2, AMMECR1L, DDX39B, APOBEC2, PPP2CA, GPRC5B, GLRB, GPBP1L1,
CHCHD5, NT5DC1, LRRIQ1, BEX4, SPDL1, PHKA1, SEC11A, DPF3, PPT2, PSMB7, USP24, GXYLT2, NGRN, INTS12, DOCK3, RANBP9, LRPAP1, ASCC2, TRO, TARP, NUP50, SPOCK2, NDUFA13, CBX7, FXYD2,
C2CD4B, ITM2B, KIF21A, SMPD4, TRPV6, CNOT8, PRP4K, PGGT1B, CCDC71L, PPP1R10, RSBN1L, ADGRB2, SLC25A46, USP11, PAX8, PRKAA2, NBPF3, SUGT1, USP42, GPC1, ARHGEF37, APBB3, UBE2H, SUSD4, RAMAC,
KBTBD7, EPB41L5, NDUFS5, CCDC116, ESF1, ZNF467, HDAC1, SMC3, DDX52, IDH3A, SLU7, KLHL4, AMZ2, CFAP263, TCEAL1, LCT, LZIC, DCAF11, CNTROB, ZDHHC4, UBE2A, ABLIM2, IFI27L2, ZNF423, FAF1,
IGSF9B, PCGF5, REPS1, LDLRAD4, CWC15, FAF2, NELFE, DYNLL2, PSMB4, MSL3B, PLK4, ZBTB35, PPP4R3B, GOLGB1, ZNF518A, RTCA, ZNF280D, STK17A, CFAP68, CFTR, AIF1, CYB5R4, RAD50, STK38L, AP5Z1,
SRGN, CD3E, UBA52, WHAMM, PRSS21, BMP4, QDPR, GNB1, RBM15, PRELID1, FIP1L1, CWF19L2, DNAJA2, F11R, LMAN2, RBM33, MLH3, TCEAL4, CDC34, CLIP4, GSE1, TEAD1, NDUFA6, HOXC8, UBE2D2,
BRD2, CNTLN, TUBA4A, IFI16, NR1D1, RESF1, LRATD2, RAD21, ARID4B, MEIS2, ATAT1, ZNF669, NEK1, LMAN1, SFTPA2, RGPD1, HEXIM1, CDKN2C, TENT2, CWC27, SH3GLB1, DAXX, PCNT, JAML, SNRNP200,
BOD1L1, PLPPR3, TOX4, CCDC88A, JMY, SHISA9, LETM1, ZC3H4, ZBED8L, HACD4, C6orf62, JUN, RADX, GRPEL2, BCCIP, IRS2, TOM1L2, ARHGEF7, FAM193A, CDKN1B, MPZL2, NCOA1, RNF168, PTGER4, ELOVL4,
MIER1, PBDC1, TRA2A, RIOK1, NUCB2, AGGF1, NEK3, TAC4, GPATCH8, LRCH1, ACAD8, PCOLCE2, RUMY4, ZNF83, U2SURP, S100A10, LIN28B, SCRN1, BCAS2, YBX3, NDUFAF5, SH2D1A, GTF2H2, UPF3B, ATP6V0C,
PGM2L1, BEX2, NECTIN3, RAB5A, GTF2A1, CHMP2B, SLCO3A1, CDK11A, SLC40A1, TRPS1, ODF2L, TTK, GPR75-ASB3, RBM8A, UBE4A, CBR4, TDRKH, ETS1, SOD1, AFF3, PCMTD2, CEP295, BOLL, ARID1A, RTF2,
PTPN7, EVI5, LANCL2, AQP3, CHMP5, TERF2IP, EIF5A2, RHOH, MEIS1, CD300A, PQBP1, PRC1, TMBIM6, ZBTB18, FAM120AOS, CCDC18, CD1D, MBD1, TFDP2, UBXN4, HS6ST1, PLRG1, TPM1, LARP7, SLC6A20,
SH3KBP1, PCMT1, OSBPL8, NRDE2, CAB39L, CEP85L, SPMIP7, SCN8A, CCDC25, NCAPG, KLHL3, SRRM1, JAK1, DBNDD2, SLC12A6, PSMC1, SOBP, GMFB, UQCR11, CD8B, CCDC112, ATG4A, USP21, NBPF11, CCDC174,
MOAP1, AXIN2, DPY30, TEX14, EIF1, NIPAL3, NSMCE3, FRA10AC1, PTPRK, SLC46A3, SYF2, RNMT, SHROOM2, H2AZ2, EZH2, CRNKL1, CCDC59, SESTD1, EAPP, CKAP2L, USP44, PPIG, SH3GL3, TEX29, MRPL11,
FSTL1, METAP1, RGPD3, TATDN1, SPAG16, CLPTM1L, RBMX2, POU4F1, SEC23B, SYNE2, MAP4K4, EVL, STXBP2, LRRCC1, INPP4A, SLC24A5, CD3D, MTRF1L, TRIM52, MNX1, BSCL2, MTRFR, FOCAD, KRT10, RNASE7,
ANKEF1, CDV3, PIN4, CPVL, MTIF2, NLGN4X, DTX3, CHST2, DAB2, CXADR, TMED5, MMP1, TLK1, CPA5, CIBAR1, SETBP1, GTF3C3, ROCK1, NCKAP1, ARMC12, CLCN3, LCAT, S100A6, SAP18, ATP6V1E1,
ANKRD49, PHIP, BLOC1S2, DAZAP1, NR2F1, ATOSA, MAGEF1, C8orf76, ITK, MTF2, MBD4, CEP41, RIOK3, NOL7, RUNX3, CLK4, FZD7, DDX27, FCF1, ULK3, SRR, NOP14, RAB5IF, CENPC, WHRN,
TACC1, MDH1, HSD17B8, GPATCH11, ARPP21, LEF1, RNF181, ANXA5, ABCA1, PSMB6, HDAC4, PPP1R1C, RSBN1, RIOX2, GET4, CD82, RPS15, EOMES, KCNN4, ZMYM2, RBBP6, ZCCHC10, ITPRID2, VPS26B, TCAF1,
MNAT1, SEMA7A, PSIP1, DYNC2I1, SALL3, PPP2R5C, H1-0, NF1, NPAS2, SREK1, EIF5, METAP2, CARMIL1, DNMT1, HSPA4L, TOX, DYRK4, RACK1, TCF12, TMED10, SLCO1A2, ITM2C, THBS2, SLC19A1, LGR4,
PSMD5, TAF11, RNASEH2B, CNTD1, CLEC1B, KCNQ2, SMIM3, SFXN1, MTA3, PSMA4, TRAT1, ZNF227, FGFR1OP2, EFR3A, RP9, MRPS5, NUDC, TMEM158, MRPL44, DEGS2, GABARAPL1, PMPCB, SUPT16H, COLEC11, CCNB1,
MGAT4A, NBPF1, NOB1, ZAP70, PIP4K2A, SDAD1, ULBP2, KRABD3, VARS2, CTR9, GPBP1, PTCRA, HMGN5, BRD8, MCPH1, ADORA2A, SLC35A4, CIB2, PURA, CSNK1A1, ENPP4, ARHGAP15, PAF1, YTHDC1, BAZ2A,
TAGAP, RBM48, GTF2F1, IRF8, VOPP1, IRX3, KLF7, GRAP2, CASP2, CD2AP, GFPT2, SRP14, VEGFA, SHQ1, EGR1, CD1B, CALM3, IRX1, FNBP1L, GNAI3, RORC, SLC6A19, ZFP36L2, ZEB1, MIDN,
TRIM4, FBXO25, NEXMIF, SERINC3, NGDN, NDUFS6, FDPS, SREK1IP1, MXD1, CHCHD7, DNAJC27, MCM3, ELOA, VTA1, MTA2, TOLLIP, MMUT, VMA22, MXD4, RPA3, TTI2, HTATIP2, MKI67, MRFAP1L1, C9orf78,
METTL17, CHMP2A, TANC2, NDC80, SNRPA1, MPHOSPH8, DSCAM, LZTFL1, CENPW, MED13, IWS1, ATP5MG, RBAK-RBAKDN, CENPU, PRPF38B, HYCC2, SCLT1, CDK6, GUCY1A2, PSMC5, MAST4, STAG2, DCAF5, BCL11B, TRIM14,
TBCC, MAX, SLIT3, GON4L, EGLN3, RNF126, PPP4R2, CDC5L, YKT6, DNAJC8, SRP68, LYST, BCL6, SBDS, ADA, ACOT13, BLVRA, KMT2A, SNAP29, PTP4A2, PITX1, MAP9, ATP5IF1, PDCD5, AGPS,
TOGARAM1, PSMG2, PSMB2, RUBCNL, SULT1A1, RNF114, SDF2, KIF5B, TMEM59, TRIM36, SV2A, SEC62, CD8A, SEPTIN2, LUC7L2, THSD7A, CRKL, COPS3, CIRSR, RBM42, USP37, GOLGA8A, HNRNPH1, ATG13, MXI1,
RNF149, TET2, CHRNA3, PLEKHG4, RANBP2, SRPK2, MAPK6, RFX7, UFD1, PROX1, DST, GNL2, PSMD4, PINK1, FEM1B, EPHX2, DDX18, REXO5, CCDC91, UBXN7, FOXN3, HEATR6, PALLD, FBXO44, NUB1,
BEND6, DCTN5, SLC9B2, ZBTB43, CIRBP, COX4I2, SH3TC1, COX17, CHST11, PLPP3, LCK, TMEM234, PRPF38A, CWC22, RNF32, REST, AKIRIN2, RNF103, PMP22, TRMT10A, EPC1, ARID4A, ZSCAN29, EP300, TXNDC15,
EXOSC9, ABHD10, ZNF436, CRABP1, HOXB3, TRIP11, SNX10, TCF7, SELPLG, VCF1, HTATSF1, FRG1, EEF1AKMT1, ITM2A, TAF7, UNC50, NKAP, SEC16A, TET1, TBCD, ZIC5, LOC102724023, EFCAB14, LTB, MED19,
NIPBL, KIAA2013, KDM5A, SEPSECS, RTL6, LYAR, RTN3, GIMAP7, CREBRF, NRN1, ASRGL1, PSMB1, GLIPR2, NRAS, BCHE, CDK7, THEMIS, DICER1, KCTD12, MNS1, ATAD2, SGMS2, KIF5C, PSMF1, ERI2,
CD7, ARG2, ATP5ME, MYOT, SLC38A1, SALL2, DYNLT3, BBS7, N4BP2L1, RNF214, NKX6-2, CD247, GOLGA4, UBR7, ZSCAN32, SLC4A4, SLCO1B1, CYP2U1, CDADC1, CCDC82

Down-regulated or lower (966):
A1BG, AARS1, AASS, ABCB4, ABCE1, ABCG2, ACTG1, ACTN1, ADAMTS10, ADAMTS18, ADAT2, ADD2, ADGRD1, AFAP1, AFDN, AFF2, AGAP1, AGO2, AK4, AKAP12, AKAP7, AKAP9, AKT2, ALCAM, ALDH1A1,
ALDH9A1, ALKAL2, ALKBH3, AMOT, AMOTL1, ANKRD33B, ANKRD45, ANKS1B, ANKS6, ANTXR2, ANXA2, AP1S2, APBB2, APOBEC3C, APOL6, ARAP2, AREG, ARFGEF1, ARGLU1, ARHGAP10, ARHGAP18, ARHGAP21, ARHGAP42, ARHGEF10, ARHGEF11,
ARHGEF12, ARID5B, ARK2C, ARL10, ARL11, ARL6IP1, ARMC1, ARTN, ASAP1, ASAP2, ASPH, ASPM, ATF5, ATG10, ATP10D, ATP11C, ATP2A1, ATP2B1, ATP2B4, ATP5MC1, ATP6V1C2, ATP8A1, ATXN2, AUTS2, B2M,
B4GALT2, BACH2, BAHCC1, BAMBI, BCAS4, BCAT1, BCL11A, BCL2, BICDL2, BIN1, BLNK, BMP2, BNC2, BNIP3, BOP1, BUB3, BZW2, C12orf75, C14orf132, C21orf58, CACNA2D4, CACNB3, CADM2, CALD1, CALR,
CALU, CAMK1D, CAMK2D, CAMKK2, CAMSAP2, CARD16, CARD8, CARHSP1, CASP4, CAVIN4, CBX2, CCDC14, CCDC149, CCDC69, CCNL2, CD19, CD22, CD24, CD48, CD58, CD63, CD74, CD79A, CD79B, CD81,
CD96, CDC42BPB, CDH2, CDHR2, CDK14, CDK2AP1, CDK4, CDPF1, CECR2, CELF2, CENATAC, CENPF, CEP170, CFH, CHCHD10, CHD3, CHD7, CHRAC1, CHRFAM7A, CHST12, CHST15, CIAO3, CIITA, CIMIP2A, CISD1,
CKAP4, CLCC1, CLEC11A, CLEC14A, CLEC2D, CLN8, CMTM7, CMTM8, CNKSR2, CNKSR3, COA4, COCH, COL27A1, COL4A1, COL4A2, COMMD3-BMI1, CORO6, COX7B, CPNE7, CPNE8, CPXM1, CREB5, CRMP1, CRYBG1, CSNK1E,
CTBP2, CTNND1, CTSC, CYB561A3, CYFIP2, CYP51A1, CYRIA, DBN1, DDN, DDTL, DDX17, DDX3Y, DEF8, DENND3, DGKD, DGKG, DGKH, DIAPH1, DIAPH2, DIMT1, DIPK1B, DLL3, DMAC1, DMD, DNAAF3,
DNAAF9, DNAI7, DNAJC15, DNLZ, DNPEP, DNTT, DOCK1, DOCK10, DOCK4, DRAXIN, DRC11, DRC8, DSTN, DTHD1, DTX3L, DUSP4, DUSP6, DYRK3, E2F1, E2F8, EBF1, EBF3, ECI1, ECPAS, EDEM1,
EHBP1L1, EIF1AY, EIF3E, EIF3F, EIF4G3, ELOVL2, ELOVL6, EMB, ENAH, ENAM, ENDOD1, ENG, EPB41L2, EPHA3, EPHB4, ERG, ERGIC1, ETS2, ETV5, ETV6, EVC2, EVI2B, EXOSC2, EXTL3, EYA4,
F2RL3, FAAP20, FABP5, FAM107B, FAM111B, FAM162A, FAM171A1, FAM20C, FAM217B, FAM241A, FAM43A, FAM78A, FAM81A, FANCL, FARP1, FBLN1, FBRSL1, FBXL19, FBXO11, FBXW7, FERMT1, FGF9, FGFR1, FGFR2, FJX1,
FKBP11, FLII, FLT1, FLT3, FMNL2, FOSL2, FOXA2, FOXL2, FOXL2NB, FOXO1, FOXP1, FUBP1, FUS, FXN, FXR1, FXYD5, FYCO1, FZD9, G3BP1, GALNT1, GALNT14, GARIN6, GCSAM, GDF11, GGA2,
GGH, GJA1, GLDC, GLIS3, GLP1R, GLT1D1, GNL3, GOLGA8Q, GPCPD1, GPD2, GPM6B, GPR155, GPR180, GPR63, GPRIN1, GPRIN3, GPSM1, GPT2, GPX1, GPX7, GRAMD1B, GRB10, GSTO1, GTF2IRD1, GZMA,
H1-3, H2AC11, H3-3B, H4C15, HACD1, HACD2, HDAC5, HDAC9, HECW1, HERC5, HILPDA, HIPK2, HLA-A, HLA-DPA1, HLA-DRA, HLA-DRB1, HLA-DRB3, HLA-E, HMGB1, HMGN2, HMHB1, HMX2, HNRNPDL, HNRNPU, HOOK3,
HPS4, HRH2, HS3ST3B1, HSP90B1, HSPA5, HSPD1, HVCN1, IARS1, ICOSLG, ID3, IFI44, IFITM2, IFITM3, IFT81, IGFBP4, IGLL1, IGLL5, IGSF3, IL12RB2, IL7R, IMPACT, IMPDH1, INMT, INPPL1, INSR,
INSYN2A, IPO9, IQGAP1, IQGAP2, IQSEC1, IQSEC2, IRAG2, IRF2BP2, IRX2, ITGA5, ITGA8, ITPRIPL1, IVNS1ABP, JARID2, JCHAIN, JPH1, JUP, KALRN, KANK1, KAZN, KCNJ12, KCNJ16, KCNK12, KCNK9, KCNMB1,
KCNQ5, KCTD15, KCTD3, KDM5B, KDM5D, KIAA0040, KIAA1958, KIF16B, KLF9, KLHL9, KMO, KTN1, L3MBTL4, LAMC1, LAMP5, LAPTM4B, LAPTM5, LARP1, LARS1, LDB2, LDHA, LDLRAD2, LDLRAD3, LDLRAP1, LGALS1,
LGALS3BP, LGR6, LHX4, LMO4, LONRF1, LRP3, LRP8, LRRC37A3, LRRC75A, LRRC8C, LRRFIP1, LSMEM2, LY6E, LY75-CD302, LY9, LYL1, LYN, MACF1, MACROD2, MAD2L1, MAML2, MAP1B, MAP2K6, MAP3K1, MAP3K5,
MAP4, MAPK13, MAPKAPK2, MARCHF3, MARCKS, MBNL1, MBOAT1, MDFIC, MDGA2, MDM2, MDM4, MED12L, MEF2C, MEGF11, METRNL, METTL8, MEX3A, MFHAS1, MGST3, MICALL2, MIEN1, MLEC, MLXIP, MMACHC, MMP12,
MPPED2, MPZL1, MRPL15, MRPS25, MS4A1, MSH6, MSRA, MSX1, MT1G, MTCL1, MTDH, MTHFD2, MTNR1B, MTR, MUSK, MYADM, MYCBP2, MYLK, MYO10, MYO18A, MYO1B, MYRIP, MZB1, NAA10, NAALAD2,
NAALADL2, NADK2, NALF1, NAP1L1, NCF4, NCKAP5, NCR1, NCS1, NDRG4, NDUFAF3, NDUFAF6, NDUFB9, NEK6, NELL1, NETO2, NEURL1B, NFATC2, NFIX, NFKB1, NHSL1, NIBAN3, NIN, NLGN4Y, NLN, NLRC5,
NME1, NME4, NNT, NOG, NOL11, NOL4, NOP56, NPIPB13, NPIPB5, NPY, NREP, NRIP1, NRP2, NT5DC2, NTNG2, NUCKS1, NUDCD1, NUDT22, NUDT3, NXN, OAF, OPALIN, ORAI2, OSBPL1A, OTUD4,
P2RY13, P4HB, PA2G4, PABPC1, PABPC4, PAG1, PALD1, PAQR6, PARP1, PARP14, PARVB, PAX5, PBX1, PCBP2, PCDH12, PCDH9, PCLAF, PDCD10, PDE1C, PDE4A, PDE7A, PDGFRL, PDIA3, PDIA6, PDK2,
PDLIM1, PDZRN4, PFKP, PGCKA1, PGGHG, PGM5, PHACTR3, PHF11, PHGDH, PHLDB2, PIGU, PIK3AP1, PIMREG, PKIA, PKN2, PKP4, PLCB1, PLCB4, PLEKHH3, PLIN2, PLS3, PLXNA2, PLXNA3, PLXNB2, POGK,
POLL, POLR2J3, POLR2L, PPARGC1B, PPFIBP1, PPFIBP2, PPHLN1, PPP1R14B, PPP2R3B, PRAG1, PRDM8, PRDX1, PRG2, PRKDC, PRNP, PROSER2, PRR11, PRR29, PRR5L, PRRC2C, PRRT2, PRTG, PRXL2A, PSD3, PSMB9,
PSME1, PTDSS1, PTK2, PTMA, PTP4A3, PTPN18, PTPRG, PTPRM, PUM3, PXDN, PXK, PYCARD, PYCR1, PYCR3, PYDC1, QSOX1, RABEPK, RABGAP1L, RABL6, RADIL, RAI14, RAP1GAP2, RAPGEF5, RARB, RASEF,
RASL11B, RASSF10, RBFOX2, RBM6, RBMX, RCN1, RCSD1, RDH13, RDX, RETREG1, RFC3, RFLNB, RGMB, RGS12, RGS16, RHOBTB1, RIBC2, RIC3, RIPK2, RND3, RNF24, ROBO1, ROCK2, RORA, RORB,
RPL12, RPL13A, RPL14, RPL15, RPL21, RPL22, RPL22L1, RPL27A, RPL29, RPL32, RPL35A, RPL37A, RPL39L, RPL41, RPL6, RPL7, RPL9, RPLP1, RPLP2, RPS14, RPS15A, RPS19, RPS20, RPS21, RPS24,
RPS26, RPS27L, RPS28, RPS29, RPS3, RPS3A, RPS4X, RPS4Y1, RPS6, RPS8, RPSA2, RRBP1, RTKN, RTN4RL1, RUNX1, RXRA, S1PR4, SAMD12, SAP30, SAPCD2, SCARB1, SCARB2, SCD, SCG2, SDK1,
SEC14L3, SEL1L3, SEMA3A, SEMA6D, SEPTIN11, SERBP1, SET, SETX, SFXN2, SGMS1, SGSM3, SH2D4B, SH3BP4, SH3PXD2B, SH3RF3, SHANK1, SHMT2, SHROOM3, SIRAL2, SLAMF1, SLC15A3, SLC16A1, SLC17A9, SLC25A21, SLC25A24,
SLC25A37, SLC25A6, SLC27A2, SLC2A4RG, SLC2A6, SLC2A8, SLC35E3, SLC38A1, SLC38A5, SLC39A10, SLC4A7, SLC7A10, SLC7A2, SLC7A8, SLC8A1, SLCO5A1, SLFN12L, SLIT2, SMAD1, SMAD3, SMAD5, SMAD6, SMARCA2, SMARCA4, SMARCA5,
SMARCC1, SMIM44, SNRPE, SNRPG, SNTB1, SNX22, SNX5, SOCS2, SOCS6, SORBS1, SORBS2, SORBS3, SORD, SOX1, SOX11, SOX12, SPAG6, SPATS2L, SPIB, SPNS1, SPRED1, SPTBN2, SRGAP2B, SRSF8, SS18L2,
SSR3, ST8SIA4, STAB1, STAT6, STAU2, STC2, STEAP3, STIM2, STK39, STRBP, SVIP, SYCE1L, SYCP1, SYCP2, SYCP2L, SYNE3, SYNPO, SYT1, TAF1D, TAFA1, TASL, TBC1D16, TBC1D24, TBC1D4, TBK1,
TBL1XR1, TCERG1L, TCF7L2, TCL1A, TEC, TENM4, TERT, TESC, TFCP2, TGIF1, THEM6, THOP1, TIMM8A, TIMP2, TKT, TLCD5, TLE4, TLN2, TMC6, TMCC3, TMCO4, TMEM117, TMEM258, TMEM273, TMEM54,
TMEM63A, TMEM97, TMIE, TMPRSS4, TMTC4, TMX4, TNFAIP3, TNFAIP8, TNFRSF10A, TNFRSF13C, TNFSF4, TNNT1, TNPO2, TOP1MT, TOP2B, TPD52, TPM4, TPT1, TRAF3IP2, TRAK1, TRDMT1, TRHDE, TRHR, TRIM13, TRIM44,
TRIM5, TRIO, TRIP6, TRPC4, TRPM2, TSPAN14, TSPAN6, TSPO, TSTD1, TTC3, TTC9, TTPA, TUB, TUBA1C, TUBB4B, TUNAR, UBASH3B, UCHL1, UGT3A2, UGT8, UNC5B, UNC5D, USP13, USP3, USP34,
USP43, USP46, USP9Y, UTY, VAMP5, VASH2, VAT1L, VAV3, VCL, VEGFB, VIM, VLDLR, VPREB1, VPREB3, VRK2, VSIG1, VSIG2, VSTM4, VWA1, WNT16, WWC3, WWP1, XAF1, XBP1, XPO1,
XYLT1, YES1, YIPF2, ZBED1, ZCCHC14, ZCCHC7, ZDHHC2, ZEB2, ZFHX3, ZFP28, ZFR, ZFY, ZMIZ1, ZNF124, ZNF135, ZNF385D, ZNF395, ZNF418, ZNF43, ZNF462, ZNF470, ZNF470-DT, ZNF492, ZNF528, ZNF532,
ZNF577, ZNF600, ZNF608, ZNF618, ZNF626, ZNF649, ZNF704, ZNF718, ZNF738, ZNF771, ZNF827, ZNF84, ZNF841, ZNF891, ZPBP, ZSCAN18
